Organism: Homo sapiens
Source: Harmonizome dataset CM4AI KOLF21J CRISPRi Gene Perturbation Atlas
Set type: gene perturbation
Association: gene-gene perturbation associations by differential expression of gene A following perturbation of gene B
Measurement: gene expression by RNA-seq

Increased expression (279):
SELPLG, PNMA5, ECEL1, AZGP1, PDZD7, ACCS, MSS51, PDE7B, SLC22A13, SLC16A6, C6orf52, TCL1B, MANSC4, DEGS2, MILR1, CARD14, C1orf53, AP5S1, GPR52, RXFP1, SERPINA10, IGFL4, CD1D, RSPH6A, PRELP,
NXPH3, PITPNM3, FNDC7, SCNN1G, MFAP4, DIO1, TSHZ1, VCX, SPTB, ITIH4, SLC22A6, CFAP53, PLA2G15, BTBD19, GPR78, SNAI2, DHRS2, FAM216B, LGR5, FSD2, ZNF230, CA1, TRIM73, RAPSN, PCDH8,
PRODH, RDH12, SLCO1B1, RGPD1, FABP12, SYCE3, FXYD3, TMPRSS11E, PNMA8C, LINGO3, RAG2, ROPN1B, CLDN18, SCN4B, RHCE, DUSP9, STX11, TAF9B, SLC1A2, APOBEC3G, MASP1, OTOA, STING1, SPDYE12, SMIM31,
C2orf92, TMEM269, H4C13, ODAPH, HJV, DNAI7, NSG2, PLAAT4, VSIR, GPAT3, ZSCAN31, GCSAM, ADORA2A, CCDC17, CACNA1G, SVEP1, PCDHA5, SMIM47, DNAI1, DDX47, NCAN, DPF3, KBTBD11, P2RY8, MAP3K6,
LGALS7B, IRF7, AMOT, ACE2, LRRC70, FAM217A, ALG10B, UTS2, FAM186A, C1QTNF1, SEMA3B, C1orf162, LIX1, AKR1D1, ZNF582, ALDH1A1, TSNAXIP1, DMTN, CRYBB3, SLC38A8, PTGIR, ZCCHC18, PF4, FAM47E, CD27,
TMPPE, GCGR, CSF1R, SLC24A4, KLF1, ANKRD61, ABCA12, TOPAZ1, TAPBPL, CNTD1, UTS2B, CHIT1, FNDC9, RFX8, SPTBN5, STBD1, NCR3LG1, LRRC19, CERS3, MDGA1, CHRFAM7A, EFCAB9, FCN1, RSPH10B2, ADAP1,
OLFML1, ARHGEF6, TMEM171, HSD17B3, HSD17B2, DRC1, MMACHC, MYOZ1, NICN1, FOXS1, UPK2, HSD17B1, CCL15, UFSP1, IL17D, RSPH10B, ITGA4, ALOX12B, CDH12, GPNMB, FADS6, MTHFSD, ABLIM2, ABLIM3, AOC2,
MST1, POTEJ, GPRC6A, CHRM2, CNRIP1, TRPM6, PCSK4, RTN4RL1, NPFFR1, ABCD1, ANKRD33, CBLC, USHBP1, PPARG, SLC25A27, PCDHA13, CCAR2, RNF34, KCTD13, SPESP1, TNFRSF21, FAU, SCARA3, NOP9, SERHL2,
SPA17, RASGRP4, PLCD1, TRIM21, ADAP2, PBXIP1, GYG2, YTHDF3, MDFIC, TXNDC16, DSCAML1, MPZL2, STAC2, PLPPR5, ZNF680, ATP6V1G1, LMTK3, MTUS2, KLHL21, PKD1, PRMT2, RGS12, ZNF823, SALL2, GMPR2,
SNX27, RBMX, PIK3R3, MARS1, RAB43, NAA15, FTSJ3, NDUFV1, MPV17, NDST3, ZNF611, IPMK, TMEM216, ERLIN1, OBSCN, PSMD9, ESRRA, IAH1, SEMA4G, ANK1, HACL1, DHX35, GASK1A, MAPK6, IGSF1,
COX7A2L, CCT8, C4orf36, GBA1, OR6A2, MANSC1, TICAM1, FZD2, KIFC2, TP53BP1, FAT1, TMEM70, BUB3, CMC1, NPIPB4, COG2, PGM3, CTSD, UEVLD, C16orf89, ZNF574, UFD1, NCKAP1, AFF2, ATP11C,
SEC22B, KIAA1217, TAF4, CELF4

Decreased expression (174):
TTLL11, RAB19, RASAL1, PLSCR4, EDEM1, PTPRD, GAS6, ARHGEF17, TNXB, EFNA2, KIAA0319, EPDR1, RASL12, PKD1L2, JRKL, ZNF169, GLYATL1, RGMB, PRNP, CKMT1B, CACNG8, LDLRAD4, CR1L, RIGI, NRK,
KCNK6, SPRY1, ALKBH5, KLRD1, TBX19, CA2, SDC1, ZNF157, SHD, KIF25, TRIM47, SYNDIG1L, TMEM221, ADAMTSL3, DNAAF3, FAM156A, STAR, LNX1, OPLAH, NPIPB6, CNTN5, SLC22A1, STAC3, GORAB, FKBPL,
GRAMD2A, BBOF1, EEF1AKMT3, ZNF578, MEX3B, ACP5, MAGEA4, DHDH, DMGDH, ZNF517, SPAG17, TOGARAM2, CCDC81, H4C11, PCDHB13, RHOBTB2, POU2AF3, ENG, PPP1R36, GABRP, OMG, ZNF470, INPP1, LIG4, SLC51A,
SLITRK4, ADM2, TSPAN12, ATP10D, LCP1, CFAP126, GADD45G, ECE2, CORIN, ERICH5, C6orf163, HSPB2, WDR47, EBF3, SSC5D, CTDSP1, PCDHGA5, VIPR1, CNGB3, TRMT2A, ATP10B, TAX1BP1, NEFL, PPFIA2, DMAP1,
CYB5R5, FGFR2, GCNT4, H2AC14, THRB, SUSD1, MREG, SNTG2, SH3BGRL3, GATD1, CA8, GRSF1, TMEM115, GUCA1A, FAM114A2, EXOC2, RNF217, GTF2E2, C10orf88, FHL3, CACNG5, CLVS1, IFT81, SEZ6L2, STRBP,
KIF24, WHRN, LRP2BP, MINDY4, RNF103, ITPKC, CPEB1, PGAP3, FOXB1, MED12, AIF1, SRPK1, CHAC1, CREB5, SIDT2, BLACAT1, RABIF, KNDC1, CLGN, RC3H2, TOGARAM1, CDK5, WDR86, TUSC3, APEX1,
SLC38A1, LAMB1, CD46, CHPF, ATXN1, ZNF239, MCOLN2, HEBP2, ICMT, NARF, MIPOL1, B3GALNT2, PMF1, CPNE1, FLNA, PCDH1, ASNSD1, TRIP11, NBR1, TARS2, RBP1, RRBP1, APPL1, EIF4A2

Set: ATR
ATR serine/threonine kinase. The protein encoded by this gene belongs the PI3/PI4-kinase family, and is most closely related to ATM, a protein kinase encoded by the gene mutated in ataxia telangiectasia. This protein and ATM share similarity with Schizosaccharomyces pombe rad3, a cell cycle checkpoint gene required for cell cycle arrest and DNA damage repair in response to DNA damage. This kinase has been shown to phosphorylate checkpoint kinase CHK1, checkpoint proteins RAD17, and RAD9, as well as tumor suppressor protein BRCA1. Mutations of this gene are associated with Seckel syndrome. An alternatively spliced transcript variant of this gene has been reported, however, its full length nature is not known. Transcript variants utilizing alternative polyA sites exist. [provided by RefSeq, Jul 2008] (NCBI Entrez Gene Database, 545)
